CPC011 VCAP 6H-triptolide-10.0
Homo sapiens, Enrichr library LINCS L1000 Chem Pert

Set type: genes differentially expressed after treatment with a drug or compound
Resource: https://clue.io/

Up-regulated or higher (57):
A4GALT, ABI2, ALOX5AP, ANKRA2, APBA1, ASB8, AURKA, BBIP1, BLTP1, BRD4, CDO1, CLCNKB, CMAHP, CNOT7, CPNE6, DICER1, EDA, EDEM2, EID1, EPS15, GABBR2, GLO1, GYG2, HBB, HSPG2,
ICAM2, IDH3A, IGFALS, ITCH, KERA, KLHL22, LDB3, LETM1, MEF2C, NPAS2, NR2E3, NSUN6, P2RY14, P2RY2, PDE4DIP, PDE6G, PRG4, PSEN1, PSMA7, QKI, RBCK1, RPA1, TAF6, TFCP2, TGFBR2,
TLE6, TNFAIP8, TP53AIP1, WNT7A, WSB1, WSB2, XK

Down-regulated or lower (64):
PLS1, GJB4, IQGAP1, DHRS9, FBXL6, GPR65, CACNA1G, FASTKD2, CDC25B, COPB2, FOLH1, CASP3, UBE3B, CLCN7, ICAM1, CDC45, ARID5B, KLHL21, PAK6, ZSCAN5A, SORBS3, ACTB, CMA1, CPNE1, CALM1,
ARHGAP32, ABCF1, ASS1, RECK, ESRRA, MAPKAPK2, ELK1, PSMD2, ADGRE3, GOLPH3L, CCDC30, APOO, ABCA6, CEP83, MYL9, JADE2, FADS3, UBR7, ASIC3, GRB10, PLCB3, CAPNS1, CLP1, AFF3, ACO1,
CALML5, CENPC, ATP8B4, DUSP3, GPR135, USP22, SMNDC1, CYLD, DCTN1, HFE, CSTF1, DNAJB4, CNOT4, EML3
